Silenced gene: GK5
Species: Homo sapiens
Database: CM4AI KOLF21J CRISPRi Gene Perturbation Atlas, Harmonizome

Up-regulated genes (270):
ALDH3B1, ZNF513, AKR1E2, TARS1, SUN3, FXYD2, PHF24, KCND1, RHOXF2, TSPAN18, ZNF554, CTSF, FAM43B, OC90, ACOT4, SWI5, PDZD9, ECE1, HSD11B1, ADAMTSL5, PLA1A, BTBD3, RBM46, NXPE2, ABHD17A,
ATG12, CELA3A, SPATA45, TTC36, TEX55, NAGK, NPNT, ZNF492, DRP2, CANT1, ISM2, TBC1D3L, INTS13, BTNL8, FBP1, CXCR6, CCER2, FOXA2, OR14A2, SERTM2, TMPRSS11D, KCNJ10, ANKRD2, TMOD4, SAA1,
MOSMO, MS4A6E, OTOG, PLG, SYNGR4, TSKS, SLC35D3, VWA3B, PRB4, STK32B, GPAT3, SLC2A5, RPA1, ANXA8L1, H2BC8, PSMG1, CD48, TBC1D26, HTR2A, ARMC10, TRIM55, CDCA7L, TF, VN1R1, P2RY13,
ORC3, TNFRSF6B, UPK1A, ZFP64, GATA5, RAG2, POC1A, BLTP1, ARID2, TGM1, ASGR2, CRY2, PCNX4, UGT1A8, SCUBE2, REXO1, FBXW10B, XRCC6, FCRLB, BRD4, C1orf105, KCNK9, PLA2G4E, FOSB, FRG2C,
MND1, MYO1A, CELF2, DMP1, MEIG1, KIAA1328, KRABD4, UBE2U, SAMD7, KCNJ15, OR2J2, HBA1, SLC10A6, SIX1, OTOA, MEPE, SMIM43, C2CD4D, STT3A, KLHL1, LMX1A, EXOC3L1, CMSS1, ADRA2C, ATMIN,
LRRC61, SRPX2, ZNF865, H4C5, GPRC5D, OAS3, OR2T8, LMNB1, TCHP, STAM, FUT3, COQ10A, CDHR4, MEIKIN, ADTRP, SP5, C5orf46, HTRA4, KLK4, TEX48, ARHGAP9, ADRB2, OR1C1, SLC31A2, ADGRA3,
NOX3, CRYBA4, CD200R1L, TCAP, DDX4, EIF2S3, ANXA10, LPO, STAB1, ANKRD61, PECAM1, MUC6, CCDC13, RSAD2, CYB561D1, BAIAP3, THPO, PRB3, CA5A, TRIM73, UGT1A6, HRH4, KDM6A, OR8D4, NOD2,
PCDHAC2, CFAP74, MT1M, NT5DC4, NPL, IDI2, ARR3, TSPAN8, PATE2, RNF39, GINS1, BFSP2, MRPL21, IGFBPL1, RIMS3, CCDC110, PNLIPRP1, ZSCAN22, HDGF, SDR42E2, ATOH1, SLC6A6, POLM, FIGLA, TAFA3,
TMEM179, IER5, GNS, GAGE10, H2BC1, CHIA, DRD1, TMEM88, ODAPH, ZNF566, NEK3, FNDC9, GCOM1, SBK3, SLC28A1, FASTK, WFDC9, LOC112694756, ZNF703, TBCE, GH2, ZC3H11C, EDN2, APOB, ARMCX5-GPRASP2,
ZNF681, VTN, ST6GALNAC1, TANGO6, VXN, SNTN, FEN1, PRDM7, TPPP, CES4A, LIMK1, GIMAP4, IL4I1, NDRG1, PROP1, ZNF782, F5, RRN3, TIMM10, TNFSF10, CFL1, EPB41L2, TPH1, TNPO3, SCN10A,
SPEM1, MID2, SERPINB8, LMOD2, RASGRP2, PI16, SAPCD1, LRRC15, TMEM272, TEX26, EMCN, FAM240C, SBSN, STK26, PCDHGB2, TLDC2, MYOCOS, SCRG1, FRMD6, CPLX4
